Organism: Homo sapiens
Source: Harmonizome dataset NIBR DRUG-seq U2OS MoA Box Gene Expression Profiles
Set type: drug perturbation
Association: gene-drug perturbation associations by differential expression of gene following drug perturbation
Measurement: gene expression by RNA-seq

Increased expression (25):
- CDC20 (cell division cycle 20)
- EIF4E2 (eukaryotic translation initiation factor 4E family member 2)
- MANBAL (mannosidase beta like)
- RHOG (ras homolog family member G)
- UCK2 (uridine-cytidine kinase 2)
- UPP1 (uridine phosphorylase 1)
- FBXW5 (F-box and WD repeat domain containing 5)
- PRAF2 (PRA1 domain family member 2)
- URGCP-MRPS24 (URGCP-MRPS24 readthrough)
- RPL31 (ribosomal protein L31)
- PPDPF (pancreatic progenitor cell differentiation and proliferation factor)
- RPS15 (ribosomal protein S15)
- SURF1 (SURF1 cytochrome c oxidase assembly factor)
- GNA12 (G protein subunit alpha 12)
- GRN (granulin precursor)
- LMNA (lamin A/C)
- RPL18A (ribosomal protein L18a)
- USHBP1 (USH1 protein network component harmonin binding protein 1)
- NDUFA11 (NADH:ubiquinone oxidoreductase subunit A11)
- UBC (ubiquitin C)
- CST3 (cystatin C)
- DMKN (dermokine)
- MKLN1 (muskelin 1)
- TAF10 (TATA-box binding protein associated factor 10)
- M6PR (mannose-6-phosphate receptor, cation dependent)

Decreased expression (66):
- NRF1 (nuclear respiratory factor 1)
- TXNL4A (thioredoxin like 4A)
- BAG2 (BAG cochaperone 2)
- NCOR1 (nuclear receptor corepressor 1)
- EEF1D (eukaryotic translation elongation factor 1 delta)
- MSRB3 (methionine sulfoxide reductase B3)
- COA6 (cytochrome c oxidase assembly factor 6)
- C11orf71 (chromosome 11 open reading frame 71)
- RPL4 (ribosomal protein L4)
- TNFAIP1 (TNF alpha induced protein 1)
- ROBO3 (roundabout guidance receptor 3)
- RPL11 (ribosomal protein L11)
- SNAPC5 (small nuclear RNA activating complex polypeptide 5)
- NSG1 (neuronal vesicle trafficking associated 1)
- GPX1 (glutathione peroxidase 1)
- EID1 (EP300 interacting inhibitor of differentiation 1)
- TMEM123 (transmembrane protein 123)
- PLPP4 (phospholipid phosphatase 4)
- LSM2 (LSM2 homolog, U6 small nuclear RNA and mRNA degradation associated)
- EIF2B1 (eukaryotic translation initiation factor 2B subunit alpha)
- SNRPN (small nuclear ribonucleoprotein polypeptide N)
- HTATIP2 (HIV-1 Tat interactive protein 2)
- STMN1 (stathmin 1)
- JPT1 (Jupiter microtubule associated homolog 1)
- NENF (neudesin neurotrophic factor)
- FAAP24 (FA core complex associated protein 24)
- MSANTD3 (Myb/SANT DNA binding domain containing 3)
- GHITM (growth hormone inducible transmembrane protein)
- TMA7 (translation machinery associated 7 homolog)
- CMC2 (C-X9-C motif containing 2)
- ZBTB45 (zinc finger and BTB domain containing 45)
- MAGEA3 (MAGE family member A3)
- FLRT2 (fibronectin leucine rich transmembrane protein 2)
- MRPL51 (mitochondrial ribosomal protein L51)
- CDH4 (cadherin 4)
- RPL3 (ribosomal protein L3)
- PSMB4 (proteasome 20S subunit beta 4)
- CLPTM1L (CLPTM1 like)
- CDC42SE1 (CDC42 small effector 1)
- NUP42 (nucleoporin 42)
- ID1 (inhibitor of DNA binding 1)
- MAD2L1 (mitotic arrest deficient 2 like 1)
- FUBP1 (far upstream element binding protein 1)
- CYTL1 (cytokine like 1)
- JAGN1 (jagunal vesicle mediated transporter 1)
- ABL1 (ABL proto-oncogene 1, non-receptor tyrosine kinase)
- POMP (proteasome maturation protein)
- CARS2 (cysteinyl-tRNA synthetase 2, mitochondrial)
- MRPL30 (mitochondrial ribosomal protein L30)
- XAGE1A (X antigen family member 1A)
- PPA1 (inorganic pyrophosphatase 1)
- COMMD3 (COMM domain containing 3)
- ATP8B2 (ATPase phospholipid transporting 8B2)
- SDK1 (sidekick cell adhesion molecule 1)
- RPL32 (ribosomal protein L32)
- RHOBTB3 (Rho related BTB domain containing 3)
- CD70 (CD70 molecule)
- TRMT10C (tRNA methyltransferase 10C, mitochondrial RNase P subunit)
- EIF3E (eukaryotic translation initiation factor 3 subunit E)
- CUL1 (cullin 1)
- UQCC2 (ubiquinol-cytochrome c reductase complex assembly factor 2)
- RPS27L (ribosomal protein S27 like)
- PDZD11 (PDZ domain containing 11)
- SGCB (sarcoglycan beta)
- RPS26 (ribosomal protein S26)
- PTTG1IP (PTTG1 interacting protein)

Gene set: AB-12-PP61_1uM
Dose=1uM, 4-(2,6-difluoro-4-(3-(1-(piperidin-4-yl)-1H-pyrazol-4-yl)quinoxalin-5-yl)benzyl)morpholine, Jak2 Inhibitors targeting JAK1, JAK2, JAK3, TYK2 (Novartis, 46398810)
Link: https://pubchem.ncbi.nlm.nih.gov/compound/46398810
